Gene set: CPC014 A549 24H-BRD-K49865102-10.0
Species: Homo sapiens
Database: Enrichr library LINCS L1000 Chem Pert
Set type: genes differentially expressed after treatment with a drug or compound
Resource: https://clue.io/

Up-regulated or higher (92):
AGFG2, APBA1, APOOL, ARID4B, ARMC6, ASCL1, ATRAID, BAG3, BAG4, BAIAP2, BLTP2, BTF3P11, BTG3, C11orf71, CA3, CBLL1, CCDC59, CCL17, CCP110, CDC14A, CDK2AP1, CHD5, CLCN4, CLDND1, CLN8,
CNPPD1, COCH, CTRB2, CYP2A7P1, DDX31, DGCR6L, DLGAP2, DNAJC6, DNM1L, DNMT1, DOCK6, EHD2, EIF3A, EPS15, ERG28, ESR1, ETF1, EXT1, H2BC21, HERC5, HEXB, HILPDA, HNRNPA3, HSPA1L, HUS1,
ID4, IFNGR1, IFT81, IL21R, ITPR1, JUN, KDM5B, KIF17, LGI1, LOC100170939, LOXL1, LRPAP1, MAP2K2, MEIS3P1, METTL4, MPC2, MT1G, MTMR7, NBR1, NCR3, NOC2L, NOP14-AS1, NPRL3, NRP2, PCDH1,
PCLAF, PIGF, PKP3, POLR2E, PRCP, PRPF4, PTGDR, RPAP1, SCYL3, SHTN1, SLC5A6, SPAG1, TCF12, TM4SF1, ULK2, WSB1, ZNF589

Down-regulated or lower (83):
- ATP2A3 (ATPase sarcoplasmic/endoplasmic reticulum Ca2+ transporting 3)
- TGFBR2 (transforming growth factor beta receptor 2)
- GM2A (ganglioside GM2 activator)
- ABHD5 (abhydrolase domain containing 5, lysophosphatidic acid acyltransferase)
- CNOT4 (CCR4-NOT transcription complex subunit 4)
- ARHGAP26 (Rho GTPase activating protein 26)
- CACNA1I (calcium voltage-gated channel subunit alpha1 I)
- CDK16 (cyclin dependent kinase 16)
- INPP1 (inositol polyphosphate-1-phosphatase)
- EED (embryonic ectoderm development)
- PARP2 (poly(ADP-ribose) polymerase 2)
- ZSCAN18 (zinc finger and SCAN domain containing 18)
- ALX3 (ALX homeobox 3)
- ATP9A (ATPase phospholipid transporting 9A)
- EHD1 (EH domain containing 1)
- GPRC5B (G protein-coupled receptor class C group 5 member B)
- PHGDH (phosphoglycerate dehydrogenase)
- HLA-DMA (major histocompatibility complex, class II, DM alpha)
- HFE (homeostatic iron regulator)
- GTF2E2 (general transcription factor IIE subunit 2)
- AP1S2 (adaptor related protein complex 1 subunit sigma 2)
- DAXX (death domain associated protein)
- SLC35F2 (solute carrier family 35 member F2)
- ZMIZ1 (zinc finger MIZ-type containing 1)
- CCL19 (C-C motif chemokine ligand 19)
- BMP1 (bone morphogenetic protein 1)
- BCAR3 (BCAR3 adaptor protein, NSP family member)
- CHI3L1 (chitinase 3 like 1)
- CEP135 (centrosomal protein 135)
- CPNE6 (copine 6)
- CASP2 (caspase 2)
- CIB2 (calcium and integrin binding family member 2)
- BHLHE40 (basic helix-loop-helix family member e40)
- CD7 (CD7 molecule)
- CHMP6 (charged multivesicular body protein 6)
- SH3BP5 (SH3 domain binding protein 5)
- GUCY1A2 (guanylate cyclase 1 soluble subunit alpha 2)
- BCAT1 (branched chain amino acid transaminase 1)
- GATA3 (GATA binding protein 3)
- CASP10 (caspase 10)
- ANXA5 (annexin A5)
- CD163 (CD163 molecule)
- BRCA2 (BRCA2 DNA repair associated)
- ADGRB3 (adhesion G protein-coupled receptor B3)
- ACTR5 (actin related protein 5)
- TOR1A (torsin family 1 member A)
- FAM149B1 (family with sequence similarity 149 member B1)
- PRKACA (protein kinase cAMP-activated catalytic subunit alpha)
- ZNF862 (zinc finger protein 862)
- ARRB2 (arrestin beta 2)
- BLCAP (BLCAP apoptosis inducing factor)
- DHRS2 (dehydrogenase/reductase 2)
- NOP14-AS1 (NOP14 antisense RNA 1)
- DGKA (diacylglycerol kinase alpha)
- EIF4EBP1 (eukaryotic translation initiation factor 4E binding protein 1)
- ZNF83 (zinc finger protein 83)
- AMACR (alpha-methylacyl-CoA racemase)
- STAT5B (signal transducer and activator of transcription 5B)
- DENR (density regulated re-initiation and release factor)
- AURKA (aurora kinase A)
- SMYD3 (SET and MYND domain containing 3)
- CTSD (cathepsin D)
- FBXO11 (F-box protein 11)
- CD8B (CD8 subunit beta)
- AP1S1 (adaptor related protein complex 1 subunit sigma 1)
- IL4R (interleukin 4 receptor)
- FOLH1 (folate hydrolase 1)
- BCL10 (BCL10 immune signaling adaptor)
- LSR (lipolysis stimulated lipoprotein receptor)
- ATP6V1D (ATPase H+ transporting V1 subunit D)
- JMJD6 (jumonji domain containing 6, arginine demethylase and lysine hydroxylase)
- GFI1B (growth factor independent 1B transcriptional repressor)
- HCG4 (HLA complex group 4)
- GNPAT (glyceronephosphate O-acyltransferase)
- DUSP3 (dual specificity phosphatase 3)
- CA7 (carbonic anhydrase 7)
- AP3S2 (adaptor related protein complex 3 subunit sigma 2)
- YME1L1 (YME1 like 1 ATPase)
- RETREG2 (reticulophagy regulator family member 2)
- AQP1 (aquaporin 1 (Colton blood group))
- ARHGAP35 (Rho GTPase activating protein 35)
- HGF (hepatocyte growth factor)
- GABRR2 (gamma-aminobutyric acid type A receptor subunit rho2)
